Organism: Homo sapiens
Source: Enrichr library LINCS L1000 CRISPR KO Consensus Sigs
Set type: genes differentially expressed after knockdown, knockout, mutation or overexpression of the named gene
Resource: https://maayanlab.cloud/sigcom-lincs/#/Download

Up-regulated or higher (243):
A2M, ABCC3, ABCC4, ACOT9, ACSL1, ADAM9, ADI1, ADRB2, AGRN, AHR, AK1, AKR1C1, AKR1C2, ALDH2, ALDH3B1, ALOX5, ALOX5AP, AMIGO2, ANOS1, APLP2, APOBEC3G, ASAP3, ATP8A1, AUTS2, BASP1,
BCAM, BCAS1, BDNF, BGN, BIRC2, BMP2, C4BPA, CACNA1D, CACNA2D2, CADM1, CAMK1, CAPG, CD151, CD9, CEBPZ, CENPU, CFB, CIT, CKAP4, CKB, CNPY3, COL9A2, COLEC12, CPA3, CPB1,
CREB3L1, CRYM, CSGALNACT1, CX3CL1, CYP1B1, CYP4B1, DDX3Y, DEGS1, DIPK1A, DLC1, DLK1, DOCK4, DSTN, EFNB2, EHD2, EIF1AY, ELN, ENC1, ENG, ENO1, EPHX1, EPS8L2, EREG, EXT1, FAM13A,
FBLN1, FGFR3, FIS1, FN1, FOLR1, FXYD2, GLIPR1, GPX1, GPX4, GRIA2, GSTT1, HAT1, HDLBP, HLA-DQA1, HOXB2, HOXB6, HPN, HSPA1A, ID1, IDH3B, IFI44, IFI44L, IFI6, IFIT1, IGFBP2,
IGFBP6, IL1R1, IL7R, INHBB, ISG15, ITGBL1, JAG1, JCHAIN, KAZN, KCNK3, KDM5D, KLK2, KLK3, KRT17, KRT18, LBH, LDOC1, LGALS3BP, LGALS8, LGR5, LIMCH1, LMNA, LRIG1, LRRN3, MAGED1,
MAP1A, MET, MGLL, MIF, MLPH, MMP7, MUC5B, MX1, MYOF, NANS, NCF4, NEDD4L, NEFH, NEFM, NKX3-1, NMU, NPY, NRIP3, NSFL1C, OAS1, OAS3, P3H2, PBX3, PCNA, PCSK6,
PDE4A, PDGFC, PENK, PGD, PGGHG, PIEZO2, PKM, PLBD1, PLD3, PLK2, PLPP1, PLPP3, PLXNA2, PLXNB2, PMEPA1, POLD4, POLR2L, PPP1R14B, PPP1R3C, PRKCA, PRKCZ, PTN, PTP4A3, PXDC1, QSOX1,
RBCK1, RBM47, RETREG1, REXO2, RGCC, RNASE1, RNF167, RPS4Y1, RRBP1, RTN1, S100A11, S100A2, S100A6, SAMSN1, SC5D, SCGB1A1, SCGB1D2, SCGB2A1, SCNN1A, SDC4, SEMA3C, SERPINB2, SETBP1, SFTPA2, SFTPB,
SFTPD, SGMS1, SIRT3, SLC7A5, SMAD7, SMOX, SNAP25, SNRPB, SOAT1, SOX9, SPATS2L, SPP1, SRC, SRGN, SSB, STAP1, STC2, STIP1, STK39, TACC2, TARP, TAX1BP3, TBL1X, TES, TFPI2,
TGFBI, TIMP1, TM4SF1, TMEM123, TMEM230, TNFSF10, TNIP1, TOMM34, TPSAB1, TPSB2, TRIB1, TRIB3, TULP3, USP9Y, VAMP8, VEGFC, ZDHHC11, ZNF395

Down-regulated or lower (244):
SET, AEBP1, CPVL, EPCAM, DMD, DRC9, TFF3, PROM1, JAK2, B3GNT2, G0S2, HSD17B2, MAGEA3, ESRP1, VLDLR, TMPRSS4, LMCD1, PAX5, GLDC, CXCL12, CSTA, RARRES2, CHL1, GREM1, PTDSS1,
COL10A1, RXYLT1, ISG20, MYLIP, RAB29, S100A7, CRK, FGFBP1, UGCG, SERPINA3, PLSCR4, VPS28, SORD, RRAGD, PTPRG, GAS1, CD72, ERAP2, GOLGA8A, EDN3, LYN, SELL, LY6D, PTBP3, PDGFRL,
MREG, CLIC2, PCSK1N, FMO1, PCCA, E2F2, VNN1, RFC5, NPM1, CLDN8, GATM, ADH1B, ALDOB, VPS13C, TNFSF4, SLC16A1, AZGP1, RIOX2, MELK, RBM38, S100A9, MAGEA12, DUSP2, PHACTR1, RCN2,
MFAP5, NOX4, STK10, PDE4B, UGT2B28, ZMYM2, TENT5C, DSG3, BCHE, KLF2, ACKR3, CDK8, TMEM176B, EGLN1, IL2RG, ASPN, MAP7, SLC5A6, CBFB, IER5, MIA, PCMTD2, ADD3, ETNK1, NMD3,
PLN, CARMIL1, B4GALT4, KDM6A, KHDRBS3, BSPRY, CAV2, TCEAL2, CXCL6, CXCR4, SMC1A, TSPAN13, CD200, INPP5F, ATP1A1, PDLIM3, GBP2, ADH1C, CILP, GPM6B, LBP, EIF2S3, STEAP1, ABHD6, CTSK,
S100B, CTTN, DACT1, CXCL14, NRCAM, CXCL1, BCL2A1, CXCL2, CARHSP1, PLXNC1, KCNJ8, EDNRB, ARPP19, SRPX, C1QTNF3, SLC38A1, TRAF4, PUDP, TNC, HOXB7, SERPINB4, TERT, GATA6, GLCE, EPYC,
MMP12, STX7, SRPX2, IFRD2, SERPINA5, DGKZ, PDCD4, MAFB, S100A8, PLAU, ARHGAP15, ARHGEF3, SERPINB3, CAV1, ARHGEF6, LIPG, HLA-DRA, AP1S2, ABHD4, LXN, TFF1, COPS2, MMP11, FABP4, PPP1R1A,
DPP8, IRF4, NFKBIE, ADAMTS5, CD83, FUT2, CXCL8, TMPRSS11E, DUSP5, FNDC3A, RBP1, ENPEP, PTGER4, RB1, FHL1, TXNIP, ASPH, RCAN1, NRN1, TNFAIP3, RARRES1, KRT19, SORBS1, IFI16, SPRR3,
CLDN7, CEACAM1, ERO1A, ZDHHC6, SPINK2, IKZF1, ST3GAL6, CDKN1B, HLA-DPB1, FAR2, REG3A, DDX3X, RUNX3, LAMA4, SLC46A3, RAB25, KCTD12, MAGEA6, SFRP1, POSTN, PALLD, RAB4A, EIF4B, PLCL2, SLC7A7,
GSTM3, HTR2B, HSPA2, TCIM, TPD52, PIR, MAN1A1, CALD1, CYP26B1, FZD3, NDN, SRSF1, FABP7, INSR, CLEC2B, GCH1, THBS2, GMDS, CHRDL1

Gene set: GRIN2D
